Organism: Homo sapiens
Source: Harmonizome dataset Tahoe Therapeutics Tahoe 100M Perturbation Atlas
Set type: drug perturbation
Association: gene-drug perturbation associations by differential expression of gene following drug perturbation
Measurement: gene expression by RNA-seq

Increased expression (100):
SERPINA3, SERPINA1, MT2A, VEGFA, C3, TIMP1, NKD1, DCBLD2, BCL2L1, AKAP12, DST, NPAS2, FAT1, SPATS2L, RPS19, FRMD5, ARHGAP9, APOA2, HMGA1, ZMIZ1, KRT18, LIMS1, STK17A, RPS3, SAMD4A,
DSPP, VCL, RPS12, BNIP3, FARP1, NACA, ORM1, ITPR2, ACTN1, SPTBN1, SVIL, DLC1, OSBPL10, RPL26, SNTB1, KRT23, ZFHX3, MYH9, RPL38, TGFBR2, RPL13A, CST3, SRRM1, WWTR1, ABTB3,
PSME4, MACF1, PRRC2C, RPLP1, MALT1, ITGB1, RPL11, ANKRD1, ITGB5, COL7A1, NCOR2, DTNA, MKI67, PLIN2, ENAH, CRIM1, MBNL2, NFAT5, RPL36, RAD51B, PTPRN2, KIAA1217, SRRM2, FILIP1L, ALPK2,
AFF1, ETV4, ACSL5, LPP, FTH1, RACK1, ATP1A4, PTPRF, RPL18, WDR43, MYO1E, CREBBP, ARHGEF28, RPS10, UBASH3B, ITCH, PPARD, TNFSF14, ARHGEF18, RUNX1, SPRED2, LMCD1, TANC1, SHB, RPL17-C18orf32

Decreased expression (100):
- SERPINE1 (serpin family E member 1)
- APOB (apolipoprotein B)
- ERRFI1 (ERBB receptor feedback inhibitor 1)
- FBF1 (Fas binding factor 1)
- HSP90B1 (heat shock protein 90 beta family member 1)
- PLOD2 (procollagen-lysine,2-oxoglutarate 5-dioxygenase 2)
- FNDC3B (fibronectin type III domain containing 3B)
- SCD (stearoyl-CoA desaturase)
- GPC3 (glypican 3)
- SDC4 (syndecan 4)
- HSPA5 (heat shock protein family A (Hsp70) member 5)
- FN1 (fibronectin 1)
- SOD2 (superoxide dismutase 2)
- ENO1 (enolase 1)
- ACSL4 (acyl-CoA synthetase long chain family member 4)
- SLC38A2 (solute carrier family 38 member 2)
- HSP90AA1 (heat shock protein 90 alpha family class A member 1)
- CANX (calnexin)
- AHSG (alpha 2-HS glycoprotein)
- HSPD1 (heat shock protein family D (Hsp60) member 1)
- KDM3A (lysine demethylase 3A)
- CTNNA1 (catenin alpha 1)
- CP (ceruloplasmin)
- RBM39 (RNA binding motif protein 39)
- CPE (carboxypeptidase E)
- NDRG1 (N-myc downstream regulated 1)
- TF (transferrin)
- RALGAPA2 (Ral GTPase activating protein catalytic subunit alpha 2)
- SOS1 (SOS Ras/Rac guanine nucleotide exchange factor 1)
- INSIG2 (insulin induced gene 2)
- PABPC1 (poly(A) binding protein cytoplasmic 1)
- JMJD1C (jumonji domain containing 1C)
- P4HA1 (prolyl 4-hydroxylase subunit alpha 1)
- APLP2 (amyloid beta precursor like protein 2)
- LOC112694756 (uncharaterized LOC112694756)
- MDM2 (MDM2 proto-oncogene)
- PDIA3 (protein disulfide isomerase family A member 3)
- ERO1A (endoplasmic reticulum oxidoreductase 1 alpha)
- IGFBP1 (insulin like growth factor binding protein 1)
- LYZ (lysozyme)
- TRIM26 (tripartite motif containing 26)
- EML4 (EMAP like 4)
- PLEKHA1 (pleckstrin homology domain containing A1)
- TPT1 (tumor protein, translationally-controlled 1)
- PERP (p53 apoptosis effector related to PMP22)
- ERBIN (erbb2 interacting protein)
- ITIH2 (inter-alpha-trypsin inhibitor heavy chain 2)
- GPC6 (glypican 6)
- ASPH (aspartate beta-hydroxylase)
- RERE (arginine-glutamic acid dipeptide repeats)
- GLG1 (golgi glycoprotein 1)
- TNFRSF10B (TNF receptor superfamily member 10b)
- GAPDH (glyceraldehyde-3-phosphate dehydrogenase)
- ABCA5 (ATP binding cassette subfamily A member 5)
- TFRC (transferrin receptor)
- ICAM1 (intercellular adhesion molecule 1)
- SPAG9 (sperm associated antigen 9)
- ZFAND3 (zinc finger AN1-type containing 3)
- PEG3 (paternally expressed 3)
- WDR45B (WD repeat domain 45B)
- VMP1 (vacuole membrane protein 1)
- MLLT10 (MLLT10 histone lysine methyltransferase DOT1L cofactor)
- BIRC6 (baculoviral IAP repeat containing 6)
- ARID2 (AT-rich interaction domain 2)
- SCAF11 (SR-related CTD associated factor 11)
- TBL1XR1 (TBL1X/Y related 1)
- HNRNPA2B1 (heterogeneous nuclear ribonucleoprotein A2/B1)
- SLF2 (SMC5/6 complex localization factor 2)
- PTTG1IP (PTTG1 interacting protein)
- GK (glycerol kinase)
- GNAS (GNAS complex locus)
- MCL1 (MCL1 apoptosis regulator, BCL2 family member)
- G3BP1 (G3BP stress granule assembly factor 1)
- MBNL3 (muscleblind like splicing regulator 3)
- UBC (ubiquitin C)
- LRRTM4 (leucine rich repeat transmembrane neuronal 4)
- DDIT4 (DNA damage inducible transcript 4)
- SLC7A2 (solute carrier family 7 member 2)
- UBA6 (ubiquitin like modifier activating enzyme 6)
- MAGI2 (membrane associated guanylate kinase, WW and PDZ domain containing 2)
- MAPK14 (mitogen-activated protein kinase 14)
- MAN1A1 (mannosidase alpha class 1A member 1)
- NAP1L1 (nucleosome assembly protein 1 like 1)
- ELL2 (elongation factor for RNA polymerase II 2)
- ROCK2 (Rho associated coiled-coil containing protein kinase 2)
- AMBP (alpha-1-microglobulin/bikunin precursor)
- MYO6 (myosin VI)
- HSPA9 (heat shock protein family A (Hsp70) member 9)
- TM4SF1 (transmembrane 4 L six family member 1)
- ZBTB20 (zinc finger and BTB domain containing 20)
- ASH1L (ASH1 like histone lysine methyltransferase)
- CFB (complement factor B)
- YWHAZ (tyrosine 3-monooxygenase/tryptophan 5-monooxygenase activation protein zeta)
- FHIP1A (FHF complex subunit HOOK interacting protein 1A)
- MTSS1 (MTSS I-BAR domain containing 1)
- PLCB1 (phospholipase C beta 1)
- UACA (uveal autoantigen with coiled-coil domains and ankyrin repeats)
- NEDD9 (neural precursor cell expressed, developmentally down-regulated 9)
- DYRK1A (dual specificity tyrosine phosphorylation regulated kinase 1A)
- CFAP73 (cilia and flagella associated protein 73)

Gene set: Piroxicam_HepG2/C3A
Piroxicam perturbation in HepG2/C3A cell line (Tahoe Therapeutics)
